# HOXA2

Organism: Homo sapiens
Source: Harmonizome dataset CM4AI KOLF21J CRISPRi Gene Perturbation Atlas
Set type: gene perturbation
Association: gene-gene perturbation associations by differential expression of gene A following perturbation of gene B
Measurement: gene expression by RNA-seq

homeobox A2. In vertebrates, the genes encoding the class of transcription factors called homeobox genes are found in clusters named A, B, C, and D on four separate chromosomes. Expression of these proteins is spatially and temporally regulated during embryonic development. This gene is part of the A cluster on chromosome 7 and encodes a DNA-binding transcription factor which may regulate gene expression, morphogenesis, and differentiation. The encoded protein may be involved in the placement of hindbrain segments in the proper location along the anterior-posterior axis during development. [provided by RefSeq, Jul 2008] (NCBI Entrez Gene Database, 3199)

Increased expression (229):
SCG2, TMEM191B, CDKN2B, GJB3, KCNJ2, LYVE1, GABRA1, MYOM3, TRIM77, UNC45B, C8orf48, OR10A6, AFM, SLC26A1, TRH, SIGLECL1, LIPH, SDR9C7, GNLY, HEATR9, CD19, CX3CL1, TRPV3, TRPV5, PCDH8,
GSTT2, PRR22, GPAT2, FAM9B, CAMK1G, CCDC83, PRSS21, NRSN1, OR5A1, CDR2, VCX, JCHAIN, TDRD6, OR1L8, PSCA, TRIM47, ZBTB37, AZGP1, SPINK14, GNRHR, IL2RA, NPR3, SPMIP10, ANGPTL8, H3-5,
H1-6, NFIX, PTH1R, CYP21A2, FMO3, SLC2A5, ADRB1, CRACDL, VXN, DUSP29, SPATA31H1, FAM240C, KIF1C-AS1, SMIM45, ACP4, CLEC20A, AKR1C8, ODAPH, DEFB131B, TTR, XKRX, SOAT2, ITK, P2RY8, NRN1,
HNF4A, SRPX2, GJA3, NAPSA, LRRD1, ASB15, CHRD, IL31RA, ANXA10, IL16, PABPC1L2A, SAA2, SASH3, EXOC3L4, TMEM179, APOBEC4, IL4, CBLN3, CDH5, NIM1K, CYP2A6, CAMK2A, HTR1E, CDH19, C2CD4B,
PCDHGA3, PCDHGA2, TMEM130, BCO1, KRT222, HHATL, RNF112, KCNA6, AMIGO1, EHF, HCRT, KLHL1, THTPA, KCNS1, AQP6, TEKT5, HOPX, ALDH3A1, RBBP8NL, POU4F1, KCNA1, KCNA7, ADCY4, FKBP1C, SYT5,
CCDC177, MOBP, INCA1, KLK2, EPHA10, CTXN2, FGB, ITGB7, DMRT2, DMRT1, SPHKAP, INSM1, PHACTR3, SRRM5, LRRC46, COL12A1, SLX1A, FCN3, NUTM2A, TCF21, NELL1, TOPAZ1, TMIGD3, CROCC2, TMEM45B,
ANGPTL3, OR9Q1, SMIM22, PALMD, MT1M, WFDC11, HHIPL2, NGB, ITGA8, STAB1, KCTD11, IRX1, ZBED6, FRMD5, F3, ALDH1A1, GRHL1, OIP5, NCAPH2, TIAL1, GGA3, IMMP1L, UXS1, ZNF322, PIANP,
NARS2, SLC25A15, FOS, MRPL35, FSTL4, C11orf68, ZNF791, RAPGEF5, SLC31A1, FGD6, CCR6, CHMP4B, TBPL2, MACIR, ZNF101, ADGRB2, TMEM121, GLB1L, TBC1D30, EPO, DAPK2, CREBZF, EPB41L5, KLHL34, DNAAF2,
DNASE1, DTX4, NUB1, MSI1, RMP24, FABP3, NUP210L, RLIM, YME1L1, FANCE, SNX5, TRNP1, RBP5, ANTKMT, LYRM7, SELENON, CD44, SETD9, USP6NL, SPART, PTCH1, PRELID3A, STC1, RBM43, VPS41,
STK17B, CBR4, SRRD, SHMT2

Decreased expression (122):
MGARP, ZNF395, HPCAL4, ALK, CYP4Z1, ADAM21, DAND5, POMC, ZBTB16, C1QTNF1, TMEM151A, PSD4, PGBDF, STOML1, B3GNT9, F7, MROH6, TMC8, SLC39A5, ENC1, SLC30A4, ASB12, LECT2, GOLGA6L10, CIROZ,
RASL11A, CARMIL3, PATL2, TAFA5, KCP, TTC22, MUSTN1, AMER2, GRIN3A, PMP22, CDK20, ZNF688, SLC11A1, PCDHA10, LIPI, SYNDIG1L, MYO3B, XRCC4, HMX2, NAGS, SYTL2, SAXO2, ROR1, PAFAH1B2, JMJD7,
TRPV2, SH2D4B, EXD1, ADRA1A, MBTPS2, ARK2C, PDE11A, PTGES, ASNS, NUDT13, PPIC, DPPA5, BICD1, CENPN, TAFA1, ARSA, MPZL3, ZNF286A, ISG20L2, FBXL4, PLEKHF2, FSTL3, METTL23, CKS1B, BBS2,
PIKFYVE, PANK3, TMEM177, SLC25A28, AP5M1, FAM131B, CMTR1, PARVA, MSL3, SCAMP3, ST6GAL1, MAGI1, VPS18, TPM4, UBA52, ARRDC4, TCIRG1, LIN37, SKIC8, PRPF4, CC2D1A, CHAF1B, FBXL17, NTMT2, SEC24A,
LRFN4, TRAF2, ETFRF1, FAM184B, HAVCR2, ZNF486, CD2BP2, CHST7, CCDC126, ZNF385A, CBFA2T2, ZFHX3, LRRC59, ABCA2, OAF, SYPL2, ZNF354B, TMEM272, PLK3, PLAC8, RAPGEF6, HS6ST3
